Compound: mometasone
Species: Homo sapiens
Database: DSigDB
Evidence: expression signature from Connectivity Map microarrays

Down in HL60 cells (3):
CCL2, RGS2, CYP1B1

Up in HL60 cells (53):
ABCA1, ACSL1, ADORA3, AREG, CCL20, CCNA1, CPD, CXCR4, DNAJB9, DUSP1, F3, FKBP5, FLT3, GLUL, HMGCR, HS2ST1, IFNGR1, IL1R2, IRAK3, IRS2, KLF9, LPL, MAFB, MCL1, MIR612,
MT1E, MT1F, MT1G, MT1H, MT1HL1, MT1P3, MT1X, MT2A, NEAT1, OLAH, PER1, RHOH, SAMSN1, SAP30, SDC2, SLC30A1, SLC33A1, SMARCA2, SPRY2, SQLE, TLR2, TMED2, TMEM135, TMEM39A, TMT1A,
TSC22D3, ZBTB16, ZFP36L2

Down in MCF7 cells (1):
ZNF652

Up in MCF7 cells (27):
- ATF3 (activating transcription factor 3)
- BHLHE40 (basic helix-loop-helix family member e40)
- CDKN1A (cyclin dependent kinase inhibitor 1A)
- CGA (glycoprotein hormones, alpha polypeptide)
- CHAC1 (ChaC glutathione specific gamma-glutamylcyclotransferase 1)
- DDIT3 (DNA damage inducible transcript 3)
- DDIT4 (DNA damage inducible transcript 4)
- DNAJB9 (DnaJ heat shock protein family (Hsp40) member B9)
- GADD45A (growth arrest and DNA damage inducible alpha)
- GDF15 (growth differentiation factor 15)
- GEM (GTP binding protein overexpressed in skeletal muscle)
- GLRX (glutaredoxin)
- HERPUD1 (homocysteine inducible ER protein with ubiquitin like domain 1)
- HMGCS1 (3-hydroxy-3-methylglutaryl-CoA synthase 1)
- HMOX1 (heme oxygenase 1)
- INHBE (inhibin subunit beta E)
- ISG20 (interferon stimulated exonuclease gene 20)
- MAFB (MAF bZIP transcription factor B)
- MAFF (MAF bZIP transcription factor F)
- MDM2 (MDM2 proto-oncogene)
- MT1F (metallothionein 1F)
- PMAIP1 (phorbol-12-myristate-13-acetate-induced protein 1)
- RCAN1 (regulator of calcineurin 1)
- SLC30A1 (solute carrier family 30 member 1)
- SLC7A11 (solute carrier family 7 member 11)
- TNFAIP3 (TNF alpha induced protein 3)
- TRIM2 (tripartite motif containing 2)

Down in PC3 cells (8):
- PIP5K1A (phosphatidylinositol-4-phosphate 5-kinase type 1 alpha)
- PLPP3 (phospholipid phosphatase 3)
- CYP1B1 (cytochrome P450 family 1 subfamily B member 1)
- TGOLN2 (trans-golgi network protein 2)
- IGFBP5 (insulin like growth factor binding protein 5)
- PLAU (plasminogen activator, urokinase)
- IL1B (interleukin 1 beta)
- PBX1 (PBX homeobox 1)

Up in PC3 cells (60):
AKAP12 AMIGO2 ATF3 BHLHE40 CCL20 CDKN1A CEBPB CEBPD CHAC1 CLIC4 COPA CTH CXCL2 CXCL8 CYP51A1 DDIT3 DDIT4 DHX9 DNAJB1 DNAJB4 DNAJB9 DUSP1 EFNB2 ETS2 GNA13
GPRC5A HERPUD1 HMGCS1 HSPA1A HSPA1B HSPA5 HSPA6 INSIG1 IRS2 KLF6 LDLR LRRD1 MCL1 MT1E MT1F MT1H MT1HL1 MT1P3 MT1X NAV2 NNMT NUPR1 PER1 PLAT SCD
SCNN1A SDF2L1 SLC30A1 SNAI2 STC2 TGFB2 THBS1 TNFRSF10B TRIB3 ZFP36
